DNAJC14
Homo sapiens, Harmonizome dataset CM4AI KOLF21J CRISPRi Gene Perturbation Atlas

DnaJ (Hsp40) homolog, subfamily C, member 14.  (NCBI Entrez Gene Database, 85406)

Set type: gene perturbation
Association: gene-gene perturbation associations by differential expression of gene A following perturbation of gene B
Measurement: gene expression by RNA-seq

Increased expression (219):
PAG1, B4GALNT1, OR6F1, APOBEC3H, COL9A2, CIROZ, SLX1A, TRPM5, GZMM, TRIM55, TRIM50, CDH10, AMBP, LGALS7B, HEPHL1, TEX29, HRG, LITAFD, SLC22A7, DOK2, PODN, CHCT1, UCP1, OR2J2, HIC1,
SLC46A2, WNT3A, GPAT2, EPPIN, ZNF662, GLUD2, ADRB2, NANOS2, CELF3, MC4R, DSG3, PAX3, OLIG2, B3GNT6, ATOH8, NPIPA8, SLC39A12, OR4D9, ACY3, MPP4, SOWAHB, OR2AJ1, SNPH, SFTPC, NMUR1,
BIRC3, SFXN3, SSTR5, GRIA2, NEU4, BFSP2, SMIM42, PNLIPRP1, ADGRG7, SRGN, PDF, OR52K2, HNF1A, GATA4, ROPN1, CLDN16, PTH1R, NOTCH2NLB, CIMAP1D, H2AC19, DUSP29, CCDC198, HTD2, ANGPTL8, H3-5,
BEST3, WNT9B, GDF9, CLEC3A, CCDC17, SLFN14, FAM3D, KLHL35, NDRG1, TNFRSF13B, GPR52, CLIP4, CYP3A4, GPR85, ZAR1L, ADIG, SAA2, S100G, MIP, SLC45A2, BHLHA9, ROBO4, OR1B1, FIBIN, EMP1,
ODF1, ENTPD8, MCCD1, AGXT2, VWA3B, CHI3L1, KISS1, FAM177B, TPSB2, ERMN, PHOSPHO1, PCDHGB5, SLA2, BRDT, ADGRA1, KLHL1, CFP, F2RL3, C8orf89, EGR1, RGS8, RGS4, NYX, NKX6-3, ROS1,
KCNA2, KCNA7, ESPNL, GJC2, AKR7A3, TAGAP, FAM135B, HK3, OCM, TG, ZC3H12D, PIP, GDPD3, VAV1, GPR62, MZB1, FGF17, CYP2C19, PTPN7, MLC1, PADI1, CYP4B1, WFDC10A, GPD1, GCM2,
MRGPRX3, HEPACAM, ABCD2, GJB1, IL17B, IL23R, MC5R, IL17C, CYP2F1, ADAM21, ZNF396, LEMD1, SARAF, OR2A14, CMIP, HDAC9, NPIPB9, TANGO6, AHCYL2, BMP6, SEMA3C, SLC25A22, CMAS, ELL3, RPL13A,
ACRBP, GAGE10, SLC30A10, TNS4, LHX1, HOGA1, AKR1C2, ARG1, ADGRD1, AGBL4, SPDYE17, TRIM72, OGFOD3, TUBA8, PRDX2, KCTD1, D2HGDH, SUGP2, ACTMAP, RCOR3, FSIP1, TFEC, PKHD1L1, ZNRF1, TUBB1,
CYP2B6, MMP16, PRRT1, C8orf48, MAGEH1, MRPL3, MUC4, RHOBTB3, DTX3L, CCNB2, TTC21B, RPAP2, ZNF431, POLQ, DMAC2L, GABRG2, NDUFA6, FEN1, NT5C3A

Decreased expression (99):
LMNTD2 C1QTNF7 CDC20B PTPRQ TMIE ARHGEF6 ACSM1 THPO LDHAL6A SNRPN GJB5 CD6 APLN NPB TWIST1 EBI3 BTK SPAM1 OSGIN1 SPOCK2 IL5 PTPN20 OTOF NTN5 EIF2S3B
DNAI7 APBB1IP TUBA4B LIF TMEM238L CCR8 DDX4 ARHGEF33 SASS6 SHF CNOT2 CPLANE1 PLEKHN1 ACOX1 ZNF468 IGHMBP2 IL18 CHD1 DLEC1 SLC17A5 LLGL2 LEFTY1 CLDN10 CDKL4 CUZD1
ZBTB5 DNAJC14 RNF125 PRDX4 OSBPL7 CSNK2B ARSK VPS39 CAND1 DPPA5 AFMID EMG1 TUBD1 PEX11G URB2 CAPS2 RPS28 MYO7A CAMSAP1 PPP4R4 EPHA1 ELK1 PIM2 BCAS1 ABL2
SEMA6A AP3D1 MECOM ZNF582 PSORS1C2 SNX33 PDE6G PSTK PRPF40A MRPL58 RPL7L1 GPC6 ZNF512B ST6GAL2 SNRPC UBQLN1 TFF3 ADAM28 CACNA1B SALL2 KIAA0825 OS9 UBXN2B IQGAP1
